Stk11 KO mouse GSE24765 sample 3003
Mus musculus, Enrichr library Gene Perturbations from GEO

Study: GSE24765
Set type: genes differentially expressed after knockdown, knockout, mutation or overexpression of the named gene
Resource: http://www.ncbi.nlm.nih.gov/geo/

Up-regulated or higher (428):
Acat1, Acsl5, Actb, Actg1, Actr3, Adh5, Ahcy, Ak2, Akr1a1, Akr1b1, Aldh9a1, Aldoa, Alox5ap, Anapc5, Anp32b, Anp32e, Anxa3, Ap3s1, Apex1, Arhgdib, Arl6ip4, Arpc2, Arpc3, Atp1b3, Atp5f1a,
Atp5f1b, Atp5f1d, Atp5if1, Atp5mc3, Atp5me, Atp5mf, Atp5pb, Atp5pd, Atp5pf, Bag1, Bcap29, Bex3, Blmh, C1qbp, Cacybp, Calm1, Calr, Canx, Capza2, Cbfb, Ccna2, Cct2, Cct3, Cct5, Cct6a,
Ccz1, Cd48, Cd53, Cdc123, Cdc20, Cdca5, Cdk1, Cdk2ap1, Cdk4, Cdt1, Cfdp1, Chordc1, Cisd1, Cks1b, Cks2, Clic1, Clns1a, Clptm1l, Clta, Cnbp, Cnih1, Cops3, Cops9, Cox4i1, Cox5a,
Cox5b, Cox6a1, Cox6b1, Cox6c, Cox7a2, Coxfa4, Cpa3, Csf1r, Cst7, Ctnna1, Ctps1, Ctsc, Ctsg, Cyc1, Cytip, D17H6S56E-5, Dad1, Dbi, Ddx1, Ddx39b, Dek, Dnajc8, Dnajc9, Dnmt1, Dpy30,
Dtymk, Dut, Dynll1, E2f8, Edf1, Eef1d, Eef1g, Eef2, Eif1ax, Eif2s1, Eif3b, Eif3c, Eif3d, Eif3e, Eif3g, Eif4a3, Eif4h, Eif5a, Eif6, Elane, Elob, Emb, Emc2, Emc3, Eno1b,
Etfb, Ezh2, F13a1, Fabp5, Fam162a, Fbxw11, Fen1, Fh1, Gapdh, Gars1, Gcsh, Gins1, Glod4, Cycs, Gm11847, Gm12481, Gm13363, Gm16374, GM19420, Gm2710, GM3601, Gm5526, Gm6788, Gm9790, Gmfg,
Gmnn, Gnl2, Gnl3, Golga7, Gpi1, Gps1, Gpx1, Grpel1, H2-T23, H2az1, H3f3a, Hacd2, Hells, Hexa, Higd1c, Higd2a, Hint1, Hmgb1, Hmgb2, Hmgn2-ps1, Hmgn5, Hmox2, Hnrnpab, Hnrnpc, Hnrnpd,
Hnrnpll, Hnrnpu, Hpf1, Hprt1, Hsp90aa1, Hsp90ab1, Hspa4, Hspa5, Hspd1, Idh3b, Idh3g, Ifitm2, Ifitm3, Igfbp4, Impdh2, Incenp, Ipo7, Kpna2, Kpnb1, Krtcap2, Lamp1, Larp1, Lbr, Ldha, Lgals1,
Lgals9, Llph, LOC100045848, Lsm3, Ly6c1, Lyar, Macroh2a1, Mcm2, Mcm4, Mcm6, Mcm7, Mdh2, Micos10, Mif, Mki67, Mknk2, Mlec, Mogs, Mpo, Mrfap1, Mrpl39, Mrpl41, Mrpl47, Mrps14, Ms4a3,
Myh4, Myl6, Naa38, Naca, Nap1l1, Ncf4, Ndufa1, Ndufa12, Ndufa13, Ndufa2, Ndufa3, Ndufa5, Ndufa8, Ndufb7, Ndufb8, Ndufb9, Ndufc1, Ndufc2, Ndufs6, Ndufs8, Ndufv1, Ndufv2, Ndufv3, Nkg7, Nme2,
Myc, Nop10, Npm1, Nsun2, Nucks1, Nudc, Nudt21, Nup210, Nup37, Nutf2, Oas1a, Odc1, Oxct1, P4hb, Pacsin2, Paics, Park7, Pcbp1, Pcna, Pcnp, Pdcd6, Pebp1, Pfdn6, Pgam1, Pgd,
Pgk1, Phb2, Phf5a, Phgdh, Pkm, Plac8, Pnp, Polr2b, Polr2g, Polr2l, Ppa1, Ppia, Ppib, Ppm1g, Ppp1ca, Ppp2ca, Ppp2r1a, Prdx1, Prdx2, Prelid1, Prim1, Prim2, Prpf19, Prpsap1, Prtn3,
Psat1, Psma2, Psma3, Psma5, Psmb10, Psmb4, Psmb5, Psmb6, Psmb8, Psmc3, Psmc4, Psmd12, Psmd14, Psmd6, Psme2, Ptges3, Ptma, R3hdm1, Rab5if, Ranbp1, Rbm14, Rbm3, Rbmxl1, Rexo2, Rfc5,
Rfwd3, Rheb, Rnaset2a, Romo1, Rpa1, Rpl22, Rpl22l1, Rpl36al, Rpl4, Rpl41, Rpl8, Rplp0, Rpn1, Rps15a, Rps23, Rps27l, Rrm1, Rrm2, Rtca, Rtraf, Ruvbl2, Rwdd1, Samm50, Sdha, Sdhb,
Sec11a, Sell, Septin7, Serf2, Serinc3, Serp1, Serpine2, Set, Sf3b3, Sgf29, Siva1, Skp1, Slc25a3, Slc25a39, Slc25a5, Smc4, Snap47, Snhg8, Snord47, Snrpa, Snrpa1, Snrpd2, Snrpe, Snrpg, Snx3,
Acat2, Spcs1, Srm, Srp54a, Srsf3, Ssr3, Ssrp1, Sucla2, Sumo1, Sumo2, Supt5, Syce2, Tagln2, Taldo1, Tbcb, Tbcd, Tcp1, Tdg, Tfdp1, Timm23, Timm8a1, Tipin, Tkt, Tma7, Tmbim6,
Tmco1, Tmed9, Tmem223, Tomm6, Top2a, Tpi1, Tra2b, Trim28, Ttc13, Txn1, Tyrobp, Uba2, Ugt1a10, Ung, Uqcr11, Usp1, Usp39, Utp3, Vdac2, Vdac3, Vim, Vps26a, Xpo1, Ybx1, Ybx3,
Ywhae, Ywhah, Zmpste24

Down-regulated or lower (172):
Abhd4 Acox1 Adcy7 Adgrl4 Anxa1 Arid2 Armcx2 Atp6ap2 B2m BC094435 Bptf C78339 Ca2 Camp Casp4 Cd1d1 Cd24a Cggbp1 Chchd2 Chil3 Cited2 Clk1 Cmas Coro1a Cox7a2l
Ctse Dennd5a Dgkz Ebi3 Eef1a1 Eef1b2 Eif3f Hlf Epc1 Ero1a F2r Flt3 Fpr2 Gdpd3 Glul Gm10268 Gm10335 Gm12191 Gm12508 Gm13430 Gm16409 GM19558 Gm4076 Gm5805 Gm7536
Gm8225 Gprasp1 Greb1 Grina H2-K1 H2-M3 H2-Q6 H2-Q7 Ifitm1 Igh-VJ558 Igkj1 Igkv8-30 Itih5 Krt18 Lcn2 Limd2 LOC100503055 LOC100503721 LOC100505088 LOC630855 Lrrfip2 Lst1 Ltbp3 Ltf Lyz1
Lyz2 Mat2a Meis1 Morf4l1-ps1 Nfkbia Ngp Ear2 Oaz1 Pdk1 Pdzk1ip1 Pisd-ps3 Plek Psenen Ptpn18 Ptprc Pttg1ip Rack1 Ramp1 Rbm7 Rcsd1 Retreg1 Rgs18 Ripor2 Rnf181 Rpl10a
Rpl11 Rpl13 Rpl13a Rpl14 Rpl15 Rpl17-ps10 Rpl17-ps9 Rpl18 Rpl23a Rpl24 Rpl26 Rpl27 Rpl27a Rpl28 Rpl3 Rpl35 Rpl35a Rpl36 Rpl37a Rpl39 Rpl5 Rpl6 Rpl9 Rps10 Rps11
Rps12 Rps13 Rps14 Rps15 Rps16-ps2 Rps18 Rps18-ps6 Rps20 Rps21 Rps27a Rps27rt Rps28 Rps29 Rps3 Rps3a1 Rps4x Rps5 Rps6-ps2 Rps6-ps4 Rps8 Rpsa Rsrp1 S100a8 S100a9 Selenop
Shisa5 Slc15a2 Slc25a36 Slc25a53 Smpdl3a Snx17 Spns2 St8sia4 Stmp1 Tprg1l Tpt1 Tsc22d1 Tspan13 Tuba1a Tuba1b Txnip Ubb-ps Uba52 Ubp1 Ypel3 Zfand5 Zfp982
